TET2 KO MOUSE GSE27816 CREEDSID GENE 3127
Mus musculus, Enrichr library TF Perturbations Followed by Expression

Study: GSE27816
Set type: genes differentially expressed after knockdown, knockout, mutation or overexpression of the named gene
Resource: http://www.ncbi.nlm.nih.gov/geo/

Up-regulated or higher (221):
Acsf2, Adam17, Adgrg1, Adipor1, Akr1a1, Atp5f1d, Atp5f1e, Atp6v1f, B2m, Bloc1s2, Borcs5, Brk1, Btg1, Cadps2, Cat, Ccl4, Ccr2, Cd48, Cd74, Cenps, Cers6, Cish, Cited2, Clta, Cma1,
Cndp2, Cnpy4, Coa3, Commd8, Comt, Coq8a, Coro2a, Cpa3, Crlf2, Crls1, Cul1, D2hgdh, Ddx3x, Decr1, Deptor, Dhrs3, Dlg3, Dap3, Dusp1, Dusp6, Ecm1, Eeig2, Egr1, Ehbp1, Ehd4,
Eif3i, Eif4a2, Emilin2, F2r, Fabp5, Fam13b, Fcer1a, Fcer1g, Ffar2, Fos, Fuca1, Fxyd5, Gabarap, Gask1b, Gbp7, Gdf3, Gdpd3, Gja1, Glo1, Gltp, Gng12, Gon4l, Gzmb, Hexa, Hexb,
Hint1, Hsd17b12, Hyi, Dap, Idh1, Ier3, Ifi44l, Ift140, Ighg3, Il1rl1, Il5, Ino80c, Itm2c, Jund, Kctd6, Kdelr1, Klf6, Krt18, Lamtor4, Lilrb4a, Lpar6, Lpcat2, Lratd2, Lrwd1, Lst1,
Lyplal1, Manea, Mansc1, Map3k5, Mars1, Mboat1, Mfsd6, Mims2, Mitf, Mob3a, Mrpl32, Mrps30, Myadm, Nap1l1, Ncapd3, Ndufa13, Ndufa6, Ndufb11, Ndufb7, Nemp2, Nenf, Nfyc, Nlrc5, Nnt, Osbpl8,
Oxnad1, Paqr7, Pbdc1, Pebp1, Perp, Pip4p2, Pla2g7, Plaat3, Polr2i, Polr3gl, Ppil1, Ppil4, Prdx2, Prkaca, Pkd2, Pros1, Prpf31, Prr13, Psmb9, Ptp4a3, Pym1, Rab32, Rab5c, Rbak, Rbks,
Rbm45, Rgs1, Rgs18, Rnase6, Rnf126, Rnf141, Rnf217, Rpl28, Rpl3, Rpl35, Rps28, S100a10, S100a11, S100a4, S100a6, Saraf, Scin, Sec16a, Sec61g, Selenop, Selenow, Selp, Sfxn3, Slc15a2, Slc2a1,
Slc35e2, Slc35e3, Slc36a4, Slc6a9, Smim3, Smim7, Acat2, Spib, Spsb4, Ssr2, Stat1, Sumf1, Tax1bp3, Tbrg1, Tceal8, Tefm, Tet2, Tfec, Timmdc1, Tma7, Tmem170b, Tmem185b, Tmem71, Tmem80, Tmx4,
Tomm34, Tph1, Tpm3, Trappc8, Trim65, Trmt112, Uap1, Ubald2, Ubc, Uba52, Upf1, Uqcc5, Urod, Utrn, Vamp7, Vim, Vps26a, Wdr7, Xist, Yaf2, Zmpste24

Down-regulated or lower (280):
Abhd11, Abracl, Adcy7, Adgrl2, Adi1, Afap1, Ago1, Akap12, Anxa3, Ap1s3, Arid1b, Arl3, Arl6ip1, Arl6ip5, Arpp19, Atp11b, Atp5f1a, Atp5mc3, Bag6, Basp1, Bfsp2, Btla, Cacybp, Ccna2, Ccnd1,
Cd24a, Cd47, Cd52, Cd81, Cdc123, Cdc42se2, Cdca8, Cebpa, Cebpzos, Chchd1, Ckap4, Cks1b, Cks2, Cldn25, Cnn3, Coxfa4, Crip1, Csde1, Csrnp2, Ctdsp1, Ctse, Cxcr4, Cyrib, Dcaf13, Ddit4,
Ddx39a, Ddx3y, Dhx30, Dhx9, Dnajc15, Dntt, Drosha, Dstn, Dut, Dync1li2, Dynll1, Dynlrb1, Edf1, Efhd2, Ei24, Eif1b, Eif5a, Elob, Entpd4, Erh, Esco1, Exosc9, Fam107b, Fam168b, Fbp1,
Fbxo7, Fkbp3, Flt3, Fmnl2, Frmd6, Fstl3, Fxn, G3bp1, Gar1, Gas5, Gcsh, Gdap2, Glod4, Cycs, Gng10, Gpat3, Gstm1, H2ac25, H2aj, H2bc21, Hars1, Hdac1, Hdgf, Hk2, Hmgb1,
Hmgn1, Hnrnpc, Hnrnpf, Hnrnpm, Hnrnpu, Hnrnpul1, Hp, Hprt1, Hpse, Hsp90b1, Hspd1, Ifi27, Ifi35, Igll1, Il22ra2, Ilf2, Impact, Ints7, Itga6, Iws1, Jchain, Jup, Kdm5d, Klf10, Klhl42,
Klhl9, Lamtor3, Laptm4b, Lef1, Lmnb1, Lsm6, Luc7l3, Ly86, Manba, Manf, Map4k1, Mapkapk3, Mat2b, Mcm3, Mcm4, Mex3b, Mier3, Mnd1, Mrpl16, Mrps28, Ms4a3, Mtap, Mtm1, Mtmr4, Mtmr9,
Nmi, Mzb1, Naa20, Nars1, Naxe, Ncf4, Neu3, Nherf1, Nkg7, Nme2, Nol10, Nolc1, Nr1i3, NR1I4, Nxt1, Ogt, Ostc, Padi2, Pcna, Pcnp, Pdf, Pdia4, Pdxp, Pfas, Pfdn2,
Pgd, Pigf, Pgrmc2, Phgdh, Pkm, Pold1, Poldip3, Polr2g, Polr2k, Pop4, Pou2af1, Prdm4, Psmb5, Psmb6, Psmd5, Ptges3, Qser1, Ramac, Ranbp1, Rasa3, Rbbp4, Rbm22, Rbm8a, Rcan3, Rcc2,
Rhob, Rida, Rmdn3, Rnf187, Rnf40, Rplp1, Rps2, Rps3, Rps6, Rps6ka1, Rps9, Rrs1, Rsbn1, Rsl24d1, Rsrp1, Ruvbl1, S100a8, Sacm1l, Sdc4, Sdf2, Sdf2l1, Sec13, Sell, Serf2, Serinc3,
Serp1, Serpinf1, Sfpq, Sinhcaf, Skp1, Slc14a1, Slc16a1, Slc22a3, Slc25a14, Slc25a24, Slc43a3, Slco3a1, Smap2, Smarcd2, Smdt1, Smg7, Smim14, Snapin, Snhg6, Snrpd3, Snx17, Snx5, Spcs2, Spdyaos, Srek1,
Srp14, Srsf6, Srsf7, Srsf9, Stmn1, Taf5, Tent4b, Tgoln2, Tm2d3, Tmem18, Tmem223, Tmem234, Tmem86a, Tnfsf10, Trim25, Tubgcp3, Twnk, Txlna, U2af1, Ugdh, Uhrf1, Usp7, Vcp, Vdac2, Vma21,
Vpreb1a, Wdr43, Wdr5, Wee1, Ywhaz
